Organism: Homo sapiens
Source: CM4AI KOLF21J CRISPRi Gene Perturbation Atlas, Harmonizome

Up-regulated genes (207):
SLC37A2, CFAP119, GC, ROBO4, LRRC10B, ZNF829, SCN10A, FYB1, CXCR6, FGF6, SLC39A12, LHFPL7, FBXL20, RACGAP1, H2AC6, SSTR1, BCAN, H1-2, BCKDK, TRPM1, SRMS, STAP1, EXOC1L, ITPKA, GLRA1,
PLEK2, C11orf91, RNASET2, SLC20A1, PHF24, HIPK2, LOC122539214, ERMN, KCNJ9, KRT80, CWH43, TMEM176A, GJA3, HRH1, OR8D4, ACSL5, EXD2, NR1I2, GDA, FBRSL1, TRPA1, TNFSF15, TVP23A, CCDC110, STARD6,
EXTL1, OCM, TTLL9, BNC1, TTLL5, CIMAP1B, KLF4, SPMIP11, KCNQ4, C8orf90, ATP8B4, TRPM5, CCDC42, MYADML2, PLGLB2, ANKRD53, P2RX3, EIF5A, MAGEA2, GADL1, TNFSF12, BMP8B, GALNTL5, HPD, CCDC166,
GPR179, HEY1, HIGD2B, OR2B2, SMIM5, B4GALNT2, ZAR1L, HBB, NTSR2, ELOVL3, KANSL1, GOLGA8Q, CATSPERD, SERPINA10, MACC1, CFHR3, RAX, VAMP1, SAG, LEUTX, ADH1B, KMO, FAIM2, TAS2R46, MUC13,
MRLN, ZNF875, LOC124902436, SPAG6, NKX6-2, TAS2R1, FAM9C, MYO7B, OR2B6, H2AC1, CDKN2C, GPT2, P2RY6, SULT1A4, NWD1, SIRPB2, SFXN5, PRSS21, STAB1, ATOH7, ESD, SLC23A1, HYAL4, IZUMO3, H2BC11,
ABCA8, PIWIL3, FKBP9, N4BP2, SPIRE2, ATP6V0A2, HES5, FAM177B, PNOC, OR4M2, AVP, CCL27, SPRR2F, HSD3B2, WBP4, NOTCH2NLB, IKBKE, TOR1AIP2, NBAS, GPR33, BSX, TBX18, LMX1B, RNF227, KIF24,
PBOV1, TRPV5, EEF2KMT, FGF18, TMTC4, ENTPD8, MLN, OR56B1, EIF2S3B, ASCL1, CALML5, EBLN1, ITGB2, FGD2, TLR8, SLC46A2, ASB7, LRRC73, ADAM7, FZD1, FIMP1, VWA7, OSBPL1A, ZMYND10, TMC3,
PLEKHA4, GOLGA8T, CFAP74, H2BC5, KRTAP4-9, LOC114841035, CTF1, CAPNS1, HAO2, PTGER4, PLA2G4E, FAM153A, BRSK1, COXFA4L2, PMP2, OTC, AMBP, WFDC1, CIROP, ZNF575, TCIM, OR10G4, TG, CD79A, H2BC4,
TPBGL, GAD2, GGT6, TRIM47, ACTL10, MPP4, PAPOLA

Silenced gene: C12orf57
